Organism: Homo sapiens
Source: CM4AI KOLF21J CRISPRi Gene Perturbation Atlas, Harmonizome

Up-regulated genes (248):
SH3BGR, PCDHGA9, RAB20, NINL, SCOC, DDB2, VASH2, FRK, KCNK7, OR56A1, EOLA1, GPR142, DEFB131B, LDLRAD2, MYOM3, TUBA4B, ADRA1A, SLC26A4, TECTB, CFAP144, UROC1, NLRP1, RAPGEF1, ST8SIA3, ZNF791,
ARL14EPL, CLCA1, SLC46A2, RAD9B, CCND3, ELL3, ARL5C, KCND3, GGN, KLHDC10, ZNF518B, KCNA6, KCTD19, INHBC, HIGD1B, S100G, PAX7, BATF, CD7, METTL21C, ART1, LIN28A, SLFN13, TMEM215, PCDHGA2,
HABP2, AGR3, DHX57, SLC25A47, RASL11A, PSORS1C1, ALOX5AP, OSMR, AHSG, CD68, GAS2L2, RMP24, PCDHGC4, MAGIX, KAT2A, C13orf46, ETFRF1, LTBR, STOX1, TPPP2, CFAP61, TDRD1, ASB5, DGAT2L6, GRIN2C,
NPIPA9, PIK3C2G, GATA4, SH3KBP1, MPIG6B, HRG, NR4A2, RAB7B, NLRP10, C11orf96, TIGD2, LRRC24, KLK6, SPMIP9, CFAP53, CSNK2A2IP, PATE2, SDSL, CIST1, ADAT1, TMEM74B, SLC6A13, TMEM225B, ASIC3, C12orf42,
PNPLA3, TJAP1, HRH1, PCDHA2, DLX4, PRELP, LCN12, ZNF615, ASCL3, DYRK3, RSPH10B2, ANXA3, SGK2, ATG9B, EMCN, EBLN1, CLDN14, FUBP1, PDILT, AQP4, IGF1, NLGN3, MYF5, H1-8, PIH1D2,
TRAF3IP3, PDE1C, TRIM42, UBE2L5, HTR4, ISLR, GMFG, ENTHD1, NOTCH2NLR, ADAT3, GPR21, GNMT, HTR2A, MAMDC4, PKIG, SCARA5, SHC4, C6orf52, CNTFR, POU2F2, OR2A1, TPPP3, KLHL34, PLEK2, GLIPR1L2,
PSTPIP1, CSF2RB, EDN1, JHY, SLC1A5, ZNF346, EFCC1, CCR3, ATOH8, LRRN4CL, GTSF1, SPINT4, TRIM31, FABP2, THRSP, DNAH12, PKP1, CYP4Z1, PCDHGA11, PTPN5, SFRP5, ADCY4, FCN3, CDCP2, HYOU1,
IP6K3, PANO1, RPL37A, FPR1, BBS5, GARIN1A, PDE6C, LEP, VSX2, RBP4, KCNIP2, SUOX, CHD5, OAF, AHRR, OR52N2, DUSP1, PPP1R14C, DENND2D, PAX6, C6orf58, PTGDR, TBL2, PRSS21, KLF12,
PEX13, SPRR1B, DSG3, TWIST1, FAM186A, OR2A5, GRAPL, SLC52A1, RAPSN, TTLL10, MROH5, KCNC2, SH3BP5L, TMEM150B, PRICKLE4, GCKR, GPS2, PARP10, FBP1, SLC6A2, DNAAF1, SDR16C5, EIF4E1B, ZNF467, FOXE3,
PXT1, GOLGA8R, ITGAM, HIGD1C, BTNL8, VSTM5, TMEM235, TACSTD2, DRC1, PHYHIP, KHDC3L, COL7A1, SPATA20, GABRA4, HNF4A, SUN3, GOLGA8H, INSYN1, ADAM18, FAM221B, ENPP4, LOC124900192, POLQ

Silenced gene: OXCT1
